Organism: Homo sapiens
Source: Enrichr library Sciplex Drug Perturbation Signatures 2025
Set type: genes differentially expressed after treatment with a drug or compound
Resource: https://jaspar.elixir.no/

Up-regulated or higher (500):
AAK1, ABL2, ACSF2, ACTN1, ACTN4, ACTR1A, ACYP2, ADAM23, ADAM9, ADAMTS6, ADGRG6, ADGRV1, AGAP1, AHNAK2, AKAP6, AKR1B1, AKT3, ANK2, ANK3, ANKIB1, ANKRD28, ANTXR1, AP1S3, AP2B1, APBB2,
APLP2, APP, ARHGAP12, ARHGAP18, ARHGAP35, ARHGAP5, ARHGEF28, ARHGEF3, ARID5B, ARL15, ARL4C, ASAP1, ATP1B1, AUTS2, B4GALT1, BCAM, BCL2L1, BDNF, BHLHE40, BICC1, BICD1, BLTP1, BMERB1, BMP6, BNC2,
C3, CACNB4, CACNG7, CADM1, CADM2, CALR, CALU, CAMK1D, CASK, CAVIN1, CCDC80, CCND1, CD151, CD44, CD55, CDC50A, CDH2, CDK6, CEACAM6, CEMIP, CEMIP2, CEP112, CFAP44, CFTR, CHGB,
CHKA, CHST11, CKAP4, CLDN2, CLEC16A, CLIP4, CLSTN1, CLU, CNKSR3, COBLL1, COL18A1, COL4A5, COL4A6, COL5A2, CPA6, CPM, CPNE4, CRIM1, CRTAP, CSNK2A2, CSRP1, CSTPP1, CTNNA2, CTSB, CTSD,
CUX1, CXXC1, CYP24A1, DCBLD1, DCBLD2, DENND1A, DFFA, DGKD, DHX57, DLC1, DNAH14, DNAH7, DNAJC1, DNAJC22, DNM3, DOCK3, DOCK4, DOCK5, DPYD, DPYSL5, DRAM1, DSG2, DST, DTD1, DUSP16,
DUSP5, ECE1, EDA, EEF1A2, EEF2, EGFL7, EGFR, EGR1, EHBP1, ELL2, ENAH, ENOX1, ENTREP2, EPAS1, EPHB2, EPN2, ERC1, ERC2, EVI5, EXOC6B, EXTL3, FAM107B, FAM193A, FAT1, FBN2,
FBXL20, FBXL7, FGD4, FGD6, FGF13, FILIP1, FN1, FNDC3B, FOSB, FOSL1, FOXP1, FRMD3, FRMD5, FSTL3, FSTL4, FZR1, GABRB3, GALNT1, GALNT10, GALNT6, GDA, GLI2, GLS2, GNG7, GNS,
GOLGB1, GOLM2, GPCPD1, GPRC5A, GRAMD1B, GRB10, GUCY1A2, H3-3B, HECTD4, HERC1, HERC4, HIBADH, HIP1, HLA-E, HM13, HOMER2, HOOK3, HPGD, HS2ST1, HSP90B1, HSPB1, IGF1R, IGF2BP2, IGF2R, IGFBP4,
IGFBP5, IL6ST, INPP4B, INVS, IPO7, ITGA2, ITGA3, ITGAV, ITGB1, ITGB4, ITPRID2, JARID2, JAZF1, KCNT2, KDM5B, KIAA1958, KIF3C, KLHL29, KSR1, LAMA5, LAMB1, LARGE1, LCOR, LIMCH1, LIMS1,
LINGO2, LIPH, LMBR1, LMCD1, LOC102724023, LRBA, LRP1B, LTBP1, LXN, LYN, LYST, MACF1, MACROD2, MAGI3, MAGT1, MAML2, MAML3, MAP1B, MAP2K6, MAP4K4, MAP7, MBNL1, MBOAT7, MED13L, MEGF8,
MEIS2, MELTF, METAP2, METRN, MFGE8, MKLN1, MLEC, MON2, MOSMO, MRC2, MRPL13, MRTFA, MTCL1, MTDH, MYCBP2, MYH9, MYO1E, NBEA, NCKAP5, NCOA7, NCOR2, NDUFS1, NEBL, NEDD9, NFIA,
NHS, NKD1, NME7, NPAS2, NR4A1, NR4A3, NR6A1, NRG1, NTN4, NTRK3, NVL, OSBPL10, OSMR, PALLD, PAPPA, PARD3, PARD3B, PATJ, PAWR, PBX1, PCCA, PCM1, PCNX2, PCSK5, PDE3A,
PDE4B, PDE4D, PDE8B, PDGFD, PDLIM5, PDXK, PDZD8, PFKFB4, PGRMC2, PHLDB2, PIAS1, PICALM, PIKFYVE, PLA2G4A, PLAGL1, PLCB1, PLCB4, PLD5, PLEKHH2, PLOD2, PMEPA1, PON2, PON3, POTEF, POU2F1,
PPFIBP1, PRAG1, PRICKLE2, PRKAA2, PRKCA, PRKD1, PRSS23, PRXL2A, PSD3, PTBP3, PTEN, PTPRJ, PTPRM, RAB11FIP1, RAB31, RAB3B, RABAC1, RACK1, RAI14, RALGAPA2, RALGPS1, RAP1GAP2, RARRES1, RDX, RERE,
RHOBTB1, RIMKLB, RIMS2, RNF220, RNF24, RNF43, RNFT2, ROCK2, RORA, RPL12, RPL13A, RPL15, RPL18, RPL19, RPL28, RPL34, RPL37A, RPL6, RPLP2, RPS16, RPS18, RPS19, RPS2, RPS5, RPS6,
RTN4, SAMD12, SCAF11, SCD5, SDK1, SDK2, SEL1L, SEMA3C, SERINC5, SERPINB1, SERPINE1, SERPINE2, SETD7, SEZ6L2, SFMBT2, SFTPA2, SH3BP5, SH3PXD2B, SIPA1L1, SKAP2, SKIL, SLC12A2, SLC16A3, SLC23A1, SLC27A2,
SLC2A13, SLC35F3, SLC38A1, SLC38A9, SLC7A2, SLC9A7, SLIT3, SLMAP, SMAD2, SMIM14, SMIM29, SMURF2, SMYD3, SNAP25, SNX6, SOX4, SPATS2, SRPK2, SSH2, SSR1, ST6GALNAC3, STK33, STOX2, STXBP5, SUSD1,
SWAP70, SYT1, SYTL2, TANC1, TANC2, TANK, TAX1BP1, TBC1D1, TBL1X, TESC, TGFB2, TGFBI, TGFBR3, TGM2, TGOLN2, TIMP2, TLL1, TMCC1, TMEM106B, TMEM131, TMEM178B, TNFRSF21, TNFSF15, TNIK, TNS3,
TNS4, TOM1L2, TP63, TPM4, TRAM1, TRAM2, TRIM2, TRIM44, TRIO, TSPAN14, TTC28, UACA, UBASH3B, UBE2E1, UBE2E2, UBR5, UGGT2, UNC13A, UNC5D, URB1, USP3, USP9X, UTRN, VCAN, VCL,
VEZT, VMP1, VPS54, WDPCP, WDR27, WIPF1, WNT7B, WWP2, WWTR1, XPR1, YIPF4, ZBTB38, ZC3H13, ZFHX3, ZFHX4, ZFP36L1, ZMAT4, ZMYND8, ZNF217, ZNF331, ZNF367, ZNF609, ZNRF3, ZSWIM5, ZSWIM6

Down-regulated or lower (500):
PDE8A, CPNE8, KMT5B, RASSF9, UBE2R2, AGR2, KHDC4, SND1, EXT1, ZFX, SMURF1, TLK1, ABCC4, ZRANB3, CTNNA1, POLR2A, NFIB, MCU, WDHD1, EAPP, MPP3, SMAD3, KIF21A, MYOF, MLPH,
KIF11, UCK2, MDM4, PRPF40A, ADGRA3, KPNB1, FAM222B, ANXA1, KIF18B, DCAKD, TPX2, GCNT2, P4HB, TUBA1B, ATXN2, GPBP1L1, AKR1C3, TACC1, ARRB1, GALM, SLC25A2, CENPP, RHOT1, MCPH1, ASH1L,
ST3GAL3, CDKAL1, ACTR2, ATXN7L1, SEMA4B, PEAK1, C5, RAB11FIP3, MORF4L1, DDX46, FAM168A, EIF4G1, HSPA9, FLNA, TCF12, GSPT1, LURAP1L, TPI1, POGZ, SREK1, TMOD3, FANCA, PRDX1, BCAS3, PRRC2C,
WRN, PDE10A, LITAF, LGR4, MED27, ATL2, ZFAND3, NOL10, NRDC, USP8, RAPGEF1, MKI67, AKAP10, INPP5K, TBC1D5, PRKDC, CAPNS1, MTUS1, MAP3K20, ZBTB35, UBL4A, FGB, GMDS, EPB41L1, PRRC2B,
N4BP2L2, KRT81, MUC5AC, GATAD2B, PCDH9, SETBP1, FAF2, KRT8, TADA2A, LRP8, KDELR1, TGFBR2, NAP1L4, PTRH2, TRA2A, BIRC6, IRS2, SUCLG2, RPH3AL, URI1, COMMD10, EZR, MIS18BP1, SLC39A11, CHPT1,
SMC4, RAPH1, TNPO1, ATRX, KLF5, PCDHB16, HJURP, S100A6, DROSHA, P4HA1, SQSTM1, XPO1, FLNB, GBE1, CLASRP, ETFA, MSI2, PALS1, GCLM, MGST1, GTF3C2, TCF25, SPIDR, POLR2L, PKM,
AGFG1, RILPL1, CNTN1, ADAM17, HACD2, RAP1B, CLPTM1, ALDH3A1, ATG7, ARID4B, SPPL2A, LONP2, INTS7, CNOT4, MYO18A, PPIA, POLE, DLGAP5, ENOSF1, POC1B, DNAJC5, GOSR1, GLDC, KYNU, CENPF,
TCF20, C1QBP, RBL1, RNF168, PIK3CB, SUPT16H, PTPRK, TUBA1C, MCMBP, SPTBN1, NCAPG2, SNRPA, TBCK, PRKAG1, CMSS1, ITPA, ARHGAP26, HEATR1, PTGR1, VPS13B, NUCKS1, ATIC, ATE1, TRAPPC9, CLIP1,
ABL1, SUPT6H, GOLGA4, OPA3, BCL9L, CYP4F3, MCM4, CNTNAP3B, LGALS12, SVIL, CA12, POLA1, GNPDA1, UBE2D2, NCOA6, ARIH1, NCAPD2, CACNA2D1, BAZ2B, MAP3K3, SIPA1L3, TXNRD1, CSGALNACT1, MAPK6, ZFR,
MRRF, RUFY1, HUWE1, PHACTR4, SRSF4, NOSTRIN, FBXL17, LAMC1, PSMF1, GPR107, XRCC6, TTC17, PBRM1, TMEM87A, EIF2S3, BLVRB, ACAP2, FTL, STIL, ST6GAL2, TAF1, NPEPPS, LDLR, ZZZ3, DNPEP,
MVP, ADCY9, DTL, NT5C2, BCLAF1, ELMO1, AKAP12, FOXM1, PHF12, TPM3, ATP2A2, KRT18, SLC3A2, UGDH, AKR1B10, RBM39, LRPPRC, WDR20, LPGAT1, ACOD1, THRB, DNAAF9, METTL16, ABCC3, LUC7L3,
PTAR1, DYM, HNRNPU, EFNA5, RPTOR, AOPEP, NAA25, ARID1B, RBM47, PTPRA, GAPDH, TXN2, IGF2BP3, ABCC2, DBF4, LIMD1, TMPO, MED13, PFN1, TOP2A, ATXN1, PLEKHA6, DHRS3, NFATC3, PTGES3,
RNF19A, NSD2, ASXL1, TNPO3, SRPK1, FBXO11, PRC1, YWHAE, ICE2, CP, APTX, PSEN1, PECR, DSTN, IPO9, PHLPP1, RNF213, SHANK2, PPP6R2, PA2G4, MASTL, TGIF1, TSG101, HNRNPC, XRCC5,
ZBTB20, GULP1, EFTUD2, NF1, ELF2, ESYT2, IGBP1, FNDC3A, HSP90AA1, ZNF407, OSGIN2, CACNA1D, HNRNPL, LRMDA, PARN, LPP, GSR, PITPNB, SEC63, ENO1, TM4SF1, RAB10, HECTD1, LMNA, CDC42SE2,
SPG7, SETD5, QSER1, NSD1, SPAG9, ASPH, MSH3, AARS1, NUP153, HSPD1, KIF14, GART, AKR1C1, CDC42EP4, FAF1, GEN1, TEAD1, STK24, IARS1, CPEB2, HMGCS1, SHLD2, KNTC1, CSE1L, LARP4B,
ANO6, PSME4, NQO1, NEB, PRPF8, MGST3, WAC, DHDDS, CRADD, AP2A2, DARS1, GDI2, TRA2B, NFE2L2, R3HDM2, JMJD1C, XPOT, MCM7, FGG, HSP90AB1, FGA, OPHN1, USP36, ARID2, SCAF8,
POM121, CCNY, IGSF11, GIGYF2, BRI3BP, MPZL1, ASPM, INO80, WWOX, FCHSD2, ELP4, CUL4A, TCP1, KATNBL1, ALDH1A1, PMM2, PLEC, PTK2, POLK, LPCAT3, ZCCHC7, SLC41A2, BPTF, CYB5B, RARB,
GPRIN3, GGNBP2, BRCA1, RBBP4, PUM2, CELF1, RBPMS, KANSL1, PRPF3, TFAP2A, TBL1XR1, HECW1, SLC6A6, VCP, ACSL3, PNISR, GPATCH8, FOXK2, RAD18, ANKRD17, TALDO1, RICTOR, TBX18, CCDC91, ZDHHC17,
GSK3B, HIPK3, DYNC1LI1, RSBN1L, TOP3A, PAFAH1B1, TNPO2, ZNF652, BRIP1, AKR1C2, THADA, CTBP2, RBFOX3, DNMT1, DNM2, ALDH2, GPR135, FTH1, CDR2, MYO10, IMMP2L, GLIS3, NOP58, DRC8, GCLC,
SENP6, EIF2S2, TP53, SMARCC1, CCT4, PHF20, NIPBL, KLF12, ANP32B, PSME3IP1, LDHA, FAM13A, HP1BP3, SON, ARHGAP11B, TFPI, BAIAP2L1, PHGDH, RBM26, CDK13, DAPK1, ACACA, CCT5, SLC7A11, FBXO17

Gene list: A549 ABEXINOSTAT 100NM 72H
